Doxycycline (monohydrate)_SW 1088
Homo sapiens, Harmonizome dataset Tahoe Therapeutics Tahoe 100M Perturbation Atlas

Doxycycline (monohydrate) perturbation in SW 1088 cell line (Tahoe Therapeutics)

Set type: drug perturbation
Association: gene-drug perturbation associations by differential expression of gene following drug perturbation
Measurement: gene expression by RNA-seq

Increased expression (100):
TENT5A NALF1 NDRG1 TENM2 RUNX1 CDH13 SND1 KMT2C UBE2D3 ALCAM MBNL1 RPL7 PDE10A FMNL2 UBA6 AP1G1 EFNA5 HSP90AA1 PLCB1 PRELID2 TENM1 TMED10 NAV1 WSB1 BIRC6
POTEF EIF1 ANTXR2 NRXN3 FHIT PPP2R5E EPB41L3 LAMB3 RPTOR CNOT1 MMAB NRG1 TIAL1 BCAT1 BMERB1 WDFY3 NPEPPS CDKAL1 PHLDB2 ASXL1 SLMAP XPO1 ERO1A BNIP3 SEC24A
ZEB2 DPYSL2 BABAM2 EPS8 GNG12 WDR59 FNIP1 FAR1 AP3S1 LIMCH1 BTBD9 PTPRK POLR2B BTRC LRCH1 MSI2 TENM3 TBL1XR1 CD55 ECPAS OGA FTH1 RIN2 RPS2 HNRNPU
MAPK6 TM9SF2 CMIP RAP1A RPL34 EXT1 FHIP1A PYGL TMBIM6 SENP5 MORF4L1 VEGFA ASTN2 HNRNPC ARHGAP32 GOLGA4 DDX56 PIKFYVE YBX1 HERPUD1 RORA RAB6A YES1 SLC20A1 PTPN14

Decreased expression (100):
GAPDH, ZC3HAV1, COL6A3, COL1A1, COL1A2, TIMP3, AHNAK, SPARC, UBC, PLOD2, IGFBP3, GRB10, TMSB10, LOX, HSP90B1, ITGB1, SPAG9, SDC4, HSPA5, FN1, LOXL2, SERPINE2, TFPI, FNDC3A, CALU,
B4GALT5, ERRFI1, ANXA5, SRPK2, LAMC1, ITGA5, GLS2, MEF2A, ENO1, WAC, CDK6, PPFIBP1, LIMS1, HLA-B, MT2A, EGFR, THOC2, COL6A2, ERC2, PDIA3, AFAP1, TGFBI, HIP1, DSCAM, RAB1A,
HYCC1, COL6A1, ITGA3, APLP2, RTN4, CD109, DDX5, ZEB1, P4HA2, FAM20C, CALR, ANKRD12, TRIO, GANAB, SOD2, CUL4B, RIGI, LRRFIP1, CD44, FEZ2, IFIT2, CCNI, TXNIP, RSAD2, NFE2L2,
UBE2H, HS2ST1, NAMPT, PGK1, PARP14, NKD1, HDLBP, H3-3B, SRSF4, RRBP1, AKAP9, VIM, TEAD1, MAP4K4, PALM2AKAP2, TPM4, ARID4B, SERINC3, IFIT3, HSP90AB1, USP47, NFAT5, IL6, EEF2, RLF
